Gene list: Lapatinib ditosylate_LoVo
Species: Homo sapiens
Database: Harmonizome dataset Tahoe Therapeutics Tahoe 100M Perturbation Atlas
Description: Lapatinib ditosylate perturbation in LoVo cell line (Tahoe Therapeutics)
Set type: drug perturbation
Association: gene-drug perturbation associations by differential expression of gene following drug perturbation
Measurement: gene expression by RNA-seq

Increased expression (100):
TPT1, RPS12, HSPA8, INTS6, RPL26, HNRNPA2B1, IMMP2L, RPS3, EEF1A1, RPL37A, CTBP2, EXT1, MYO1E, CCSER1, RIMKLB, SLC12A2, ZSWIM6, PTPRG, ARHGAP26, SQSTM1, SLCO1B3-SLCO1B7, RPL13A, PARD3B, RPS8, LPP,
SPTAN1, LOC105378220, LRRC23, CATSPERB, HIVEP2, FRMD5, ARIH1, SPTBN1, FAT1, SPON1, SLC38A2, RPL6, HSP90AA1, NR4A1, SMYD3, HNRNPH1, LGALS12, OAS3, PIK3R3, TMTC2, CD55, ZC3HAV1, HSPH1, MPRIP, EGFR,
EXOC4, RPS2, SPINK13, GRB10, SLC5A3, ANXA2, TFRC, DSPP, NEDD4L, ARL15, RPS27A, FBXL17, ATP2B1, LARGE1, AGAP1, CRIM1, RACK1, PDZD8, ASPH, IGF1R, DYNC1H1, MTAP, GMDS, NABP1, IFRD1,
MYO5B, KDM3B, PPP3CA, RPS25, DNAJA1, HLA-C, HUWE1, DDX3X, UMAD1, TRAPPC9, TC2N, RCC1, AEBP2, IFI6, SND1, PPP1R15A, PDE4D, EEF1G, NOS1AP, APLP2, ABTB2, PPP6R3, ERRFI1, OSBPL10, PLEKHA6

Decreased expression (100):
RPLP1, TMSB10, RPS6, PTMA, HSP90B1, EPS8, GOLGA4, RPS19, RPLP0, RBM25, IL1RAPL1, RPL34, PTPRR, CALB1, GPRC5A, GAPDH, RRBP1, MDM2, GARS1, RPL32, S100A6, PDIA3, HSPD1, PLAC8, TAX1BP1,
RPS6KA5, ACTG1, GCC2, ESYT2, GFPT1, F3, YWHAZ, RPL31, POTEF, RPS5, GDF15, NPM1, RPL12, PKM, ITGA6, KCNK1, PRRC2C, TXNRD1, RPS24, MYOF, RPS4X, MT2A, RPS14, RBM39, RBPJ,
CBX3, EZR, DEK, FOXO1, HSPA5, PPFIBP1, TSPAN8, ARF4, RPS20, PERP, TAF1D, PPARG, TPM4, EIF1, NRN1, SRP54, FTL, MKI67, CTNND1, CLDN4, SRSF11, PTPN12, CALU, KPNB1, P4HA1,
TOP1, SERPINB5, SCAF11, MATR3, ATF4, PNRC1, RPL17-C18orf32, RPL19, PABPC1, SEC31A, IER3, LUC7L3, MON2, RPL27A, AKAP9, GALNT3, VDAC1, KTN1, RAB1A, CLINT1, LGR5, EIF5B, BIRC6, CCNI, IQGAP1
